Gene set: Lovastatin-1500 mg/kg in Corn Oil-Rat-Skeletal muscle-5d
Species: Rattus norvegicus
Database: Enrichr library DrugMatrix
Set type: genes differentially expressed in rat or human cells and tissues after a compound
Resource: https://ntp.niehs.nih.gov/drugmatrix/

Up-regulated or higher (299):
Abcf2, Abra, Acaa2, Acadl, Acadm, Acat1, Acsl4, Actn3, Actr10, Ada, Adhfe1, Auh, Aldh6a1, Ampd1, Anp32e, Araf, Arl8b, Arrdc2, Asb8, Atg101, Atosa, Atp5f1a, Atp5mc2, Bag2, Bag3,
Bag6, Bola1, Bri3, Btf3, C1qbp, Cbr4, Ccdc47, Ccni, Cct2, Cd36, Cd63, Cdk11bl1, Cdk20, Cdkn1a, Cdv3l1, Cebpd, Cep85, Chac1, Churc1, Cib2, Cisd1, Cldnd1, Clpx, Cops2, Cops4,
Coq10a, Cpt1b, Crat, Creg1, Crot, Ctsl, Cul3, Ddit4l, Ddx24, Decr1, Depp1, Dgat2, Dgcr6, Dis3l, Dkc1, Dnaja2, Dnajc3, Ece1, Echs1, Egln3, Eif3a, Eif3g, Eif3h, Eif4ebp1, Eif5b-ps1,
Emc3, Etf1, Ets2, Evi5l, Exosc5, Fam53a, Fbxl3, Fbxo6, Fkbp5, Gabarap, Gbe1, Glul, Golga4, Gpcpd1, Gstp1, Gyg1, H1f0, Hadhb, Hectd1, Herpud1, Hibadh, Hspa8, Hspb8, Ikzf5, Il15,
Ipo13, Ipo7, Irak1, Ivd, Klf15, Klf9, Klhdc3, Klhl41, Kpna3, LOC100125365, LOC120101643, LOC494529, Lrpprc, Ltap1, Lzic, Maf1, Mcee, Med1, Med20, Med25, Mlycd, Mrpl41, Mrpl9, Mrps23, Mrps35,
Mss51, Mtdh, Mustn1, Mybpc2, Myf6, Myl11, Mylk2, Nap1l1, Nedd4, Nek7, Net1, Cbfb, Nit1, Nnt, Nob1, Nol3, Nomo1, Nop10, Nploc4, Npm1, Nqo1, Nsmce1, Nudt7, Oas1k, Obscn,
Oser1, Pacc1, Pde4dip, Pdk2, Pdk4, Pdlim3, Per1, Pfdn2, Pfkm, Pgm1, Phlda3, Phospho1, Pitrm1, Plaat3, Plcg1, Plekhf1, Plpbp, Plpp7, Pmpca, Pmvk, Pnpla2, Pnrc1, Ppp1cb, Ppp1r3c, Ppp3ca,
Prdx1, Prodh1, Psma1, Psma4, Psma5, Psma6, Psmb3, Psmb4, Psmb7, Psmc1, Psmc2, Psmc4, Psmc5, Psmd11, Psmd12, Psmd2, Psmd3, Psmd4, Psmd6, Psme3, Psme4, Ptp4a3, Pts, Qki, Rab11b,
Rab12, Rack1, Rad23b, Rere, Rest, Retreg1, Rex1bd, RGD1561181, Rheb, Rmnd5a, Rnf139, Rpl10, Rpl10a, Rpl12, Rpl23, Rpl29, Rpl32, Rpl39, Rps10, Rps11, Rps15, Rps17, Rps19, Rps20, Rps3a,
Rps5, Rps6, Rps7-ps20, Rps8, Rsl1d1, Rsrc2, Sar1b, Scn1b, Scnm1, Selenbp1, Selenow, Sesn1, Sgcb, Slc12a2, Slc25a25, Slc25a33, Slc2a4, Slc39a13, Smarcc1, Smtnl2, Snrpel1, Sorbs1, Spsb1, Srp68, Srsf5,
Stk10, Stmp1, Sult1a1, Sumo3, Sypl1, Tcp1, Tcp11l2, Tmem167b, Tmem252, Tmem82, Tmt1a, Tns1, Tob2, Tprg1l, Tpt1, Trim63, Tsc22d3, Tspan8, Ttc1, Txlnb, Txn1, Txnip, Ube2b, Ube2g1, Ube2g2,
Ubqln1, Uckl1, Ucp3, Ugp2, Urod, Use1, Usp14, Usp3, Vamp5, Vdac2, Vdac3, Vezt, Vkorc1, Vps45, Wbp1l, Wbp2, Ybx1, Ybx3, Ypel3, Zc3h15-ps3, Zfp36, Zfp36l1, Zfp598, Zwint

Down-regulated or lower (300):
Suclg1 Prdx2 Fam89b Kmt5c Atp5mc3 Isca1 Atp5mf Atp5mc1 Smpd1 Hmgn1 Ca3 Itgb1 Stmn1 Alkbh3 Immt Wdr83os Cav1 Nid2 Sptbn1 Spop Akt1 Ckm Dynlt3 Trim72 Maf
Anapc5 Col6a1 Myl3 Col6a3 Slc25a3 Ostf1 Ndufb11 Coq3 Nrep Mrpl42 Rnf10 Prkar2a Cxcl12 Samm50 Mfap5 Atp5po Pgam1 Sdhd Atp1b1 Me1 Cryab Nexn Cox7b Coa5 Col1a1
Tpm1 Mybpc1 Tnfsf12 Selenof Vim Ehd2 Dlat Thap3 Klc1 Ccng1 Pfdn1 Col5a1 Fos Arl6ip5 C20h6orf136 Cavin3 Dhrs11 G0s2 Cfl1 Ltbp4 Stbd1 Atp5f1d Ciapin1 Cavin1 Postn
Ldhb Rnpep Bnip1 Timm10 Stac3 Ldha Tuba1b Ndufb10 Btbd1 Uqcc2 Tsc22d4 Tagln2 S100a16 Lgals1 Nfib Tacr1 Arid2 Eef2 Slc4a1ap Serbp1 Marcks Dcn Cxxc5 Pcolce Snrnp27
Popdc2 LOC690109 Phpt1 Calm2 C13h1orf115 Gadd45gip1 Bzw1 Psme2 Dnajc15 Ndufa5 Nlgn2 Mrpl16 Hcfc1r1 Ppp3r1 Coq7 Actn2 Ppa1 Apln Cd74 Timm17a S100a4 Snx3 Mrpl45 Slc37a4 Tagln
Tppp3 Cox10 Snw1 Rhoc Thbs4 Uso1 Hsbp1 Mtch2 Itga7 Ldhal1 Sparc Dhrs7c Ifrd1 Ndufs7 Wdr1 Tigar Hmga2 Dennd5a Dnpep Acta2 Mknk1 Nme2 Mavs Fitm1 Ywhag
Atp5pb Cdh13 Tle5 Hadh Tmem14c Zmat2 Pecr Mrpl28 Hopx Hacd1 Pnp Tubb5 Ldb3 Gamt Dffa Kgd4 Igfbp5 Phkg1 Gpc1 Casq1 Anxa5 Col4a1 Prph Acta1 Slc16a3
RT1-Da Macrod1 Trim35 Thap4 Pccb Uba2 Rtl8a Tpm4 Myot Myadm Ccdc80 Glod5 Selenop Pgk1 Gask1b Tjap1 Ahdc1 Akr1b1 Hhatl Agl Dynll1 Mpc1 Aoc3 Sh3bgr Mfn2
Flna Adam15 Itm2c Myh9 Pole4 Mdh2 Adora3 Vps51 Dusp7 Dscc1 Cox5a Slc25a4 Cav3 Anxa1 Rarres2 Ndufv2 Iqsec2 Ola1 Ssr2 Cacng1 Mybph Plpp3 Hspa5 Lmcd1 Sod2
Ndufb8 Calm3 Gnb1 Micos10 Plekhb2 Arf4 Zfand6 Fuom Xirp1 Serf2 LOC685883 Tmem109 Mfge8 Ap1s2 Cacna2d1 Eef1g Col14a1 Itgb1bp2 Tubb4b Prxl2b Lamtor2 Sdhb Tmem11 Atp5f1c Cox14
Fhl1 Hmgn3 Guk1 LOC685548 Mbd3 Wsb2 Akr1a1 Htra1 Csrp3 Myh11 Cycs Rxrg Ndufb5 Bin1 Klhl5 Eif4e2 Eln Snx5 Bsg Mlip Csrp1 Tpcn1 Armcx3 Pgp Babam2
Dab2ip Tmem65 Tceal9 Smarcd3 Rrad Wls Bola3 Hikeshi Dyrk2 Banf1 Ndufa10l1 Ndufa3 Tfrc Kmt5a Pmp22 Sparcl1 Tpm2 Uqcrh Tmem126a Mdh1 Hspb6 Tspan12 Col5a3 Csde1 Cdkn1c
